Organism: Homo sapiens
Source: Harmonizome dataset CM4AI KOLF21J CRISPRi Gene Perturbation Atlas
Set type: gene perturbation
Association: gene-gene perturbation associations by differential expression of gene A following perturbation of gene B
Measurement: gene expression by RNA-seq

Increased expression (234):
NOTO, GRXCR2, CYP4A11, LRRC52, MTTP, OR2J3, KCNJ1, APOA2, FETUB, GFAP, DRAM2, MFAP5, CASP4, GPR151, HTR6, USP24, CHRND, FAM180A, GPR55, DUS3L, SLC46A3, BTN1A1, IL22RA1, MAGEA2, PCDHB6,
SLC23A3, VAMP3, PRDM16, PTGS2, LGALS2, MPP4, OIT3, KCNU1, PRDM8, GAD2, SLC10A6, FGF6, ACRBP, AVP, TMCO5A, C11orf86, CA6, ARSF, RFPL3, C1orf146, RGPD6, SLC28A2, TRIM42, RIMBP3C, WNT8B,
PEX26, CCDC83, CSRP3, COXFA4L2, ADGRG7, DUSP8, KLHDC7B, TMPRSS7, TMPRSS6, IQCF1, SMPX, MYEOV, ZNF441, C1QC, ABO, SEC62, HBG2, C17orf114, H2AC1, SPDYE9, H2BC3, ELOA2, CCN5, CFAP65, IRAG2,
EIF2S3B, PTH1R, CLDN16, HTR3E, ROPN1, MAG, IRF5, VIT, PCDHB10, MTNR1B, KLHL31, CCIN, FPR2, HBA2, AKAP3, NDRG1, CALCA, PTP4A1, PTH, VCX3B, SAA1, NPFF, SLC12A3, BARHL1, MIP,
MIA, DPP10, IL6, UROC1, MYBPHL, CCDC154, CALHM1, HPX, SLC6A17, HKDC1, HUS1B, MAB21L3, POU2AF1, FIBIN, DRD1, PCDHGA2, LMOD2, GOLGA6A, MRPS18C, PTGIR, GFI1B, TMEM132D, RSAD2, HHAT, GAGE10,
C18orf63, LCNL1, RGSL1, CST1, S100A14, BTNL9, COMP, LRRK2, CTSF, DAPL1, CISH, PLCD4, CD28, TRIM7, ORM1, ROS1, SERPINB8, PCDHAC1, PCDH20, CTSS, AFF3, TMEM31, MLIP, TPCN1, SLC17A8,
TH, ZC3H12D, ANKRD53, PRPH2, DLX3, LYZ, ANO10, OTOP2, CNR2, LRCOL1, PCDHGB2, RERGL, PASD1, ICAM2, PITX2, AQP1, ASCL1, RHAG, NLRP5, TMPRSS12, VWC2L, IL33, IFITM10, LY6G5C, C10orf90,
PDK4, PADI4, SDSL, KCNJ15, HHIPL2, KCTD5, ZP2, ZMYND10, DSPP, CD22, SLC11A1, ABHD1, MAPK11, TBC1D28, CHRM4, POTEE, SLITRK1, VPREB3, DUS4L, PITX3, STMND1, TGM4, STK3, NOXRED1, TFDP1,
ADRM1, CCNE2, SAP25, BCAS1, ZNF862, SECISBP2, JHY, SRRM5, BTBD6, ZBTB38, FKBP4, PTPRZ1, PCDHGA10, TOGARAM2, RGPD5, CTNNB1, GNG12, TRIT1, SERTAD1, ANKRD27, BAG1, GRK6, RAB26, SLC25A22, CIDEB,
GRHL1, PRUNE1, ZNF878, ATP6V1E2, RTTN, SPMIP5, EIF4EBP3, ATG5, NDUFAF1

Decreased expression (106):
- CFAP100 (cilia and flagella associated protein 100)
- LMO2 (LIM domain only 2)
- KMT2E (lysine methyltransferase 2E (inactive))
- ASMT (acetylserotonin O-methyltransferase)
- GCKR (glucokinase regulator)
- CPB2 (carboxypeptidase B2)
- FAM229A (family with sequence similarity 229 member A)
- PRSS36 (serine protease 36)
- COLQ (collagen like tail subunit of asymmetric acetylcholinesterase)
- REP15 (RAB15 effector protein)
- CAPS (calcyphosine)
- LDHC (lactate dehydrogenase C)
- GPR78 (G protein-coupled receptor 78)
- TRAF2 (TNF receptor associated factor 2)
- OR52A1 (olfactory receptor family 52 subfamily A member 1)
- DCST1 (DC-STAMP domain containing 1)
- NLRP7 (NLR family pyrin domain containing 7)
- ASB14 (ankyrin repeat and SOCS box containing 14)
- TMEM100 (transmembrane protein 100)
- C14orf132 (chromosome 14 open reading frame 132)
- KY (kyphoscoliosis peptidase)
- FMOD (fibromodulin)
- COMMD3 (COMM domain containing 3)
- ZNF442 (zinc finger protein 442)
- RBM44 (RNA binding motif protein 44)
- CFAP43 (cilia and flagella associated protein 43)
- FAABTP (fatty acid amide binding transmembrane protein)
- PYDC1 (pyrin domain containing 1)
- TLE6 (TLE family member 6, subcortical maternal complex member)
- ACTL10 (actin like 10)
- RTCA (RNA 3'-terminal phosphate cyclase)
- TMEM229B (transmembrane protein 229B)
- GOSR1 (golgi SNAP receptor complex member 1)
- MIMS2 (mitochondrial inner membrane structural 2)
- GJA4 (gap junction protein alpha 4)
- COL7A1 (collagen type VII alpha 1 chain)
- SACK1H (scaffolding CK1 anchoring protein H)
- MYOZ1 (myozenin 1)
- KIF3A (kinesin family member 3A)
- RUFY4 (RUN and FYVE domain containing 4)
- CD177 (CD177 molecule)
- CITED1 (Cbp/p300 interacting transactivator with ED-rich tail 1)
- TBXA2R (thromboxane A2 receptor)
- SPTBN5 (spectrin beta, non-erythrocytic 5)
- NPPA (natriuretic peptide A)
- IL1A (interleukin 1 alpha)
- BRDT (bromodomain testis associated)
- GLRB (glycine receptor beta)
- LYPD1 (LY6/PLAUR domain containing 1)
- TPTE2 (transmembrane phosphoinositide 3-phosphatase and tensin homolog 2)
- ACACA (acetyl-CoA carboxylase alpha)
- WDFY4 (WDFY family member 4)
- HSD17B10 (hydroxysteroid 17-beta dehydrogenase 10)
- CD8A (CD8 subunit alpha)
- COL11A2 (collagen type XI alpha 2 chain)
- ZNF624 (zinc finger protein 624)
- SLC52A1 (solute carrier family 52 member 1)
- FBLL1 (fibrillarin like rRNA 2'-O-methyltransferase 1)
- PCSK4 (proprotein convertase subtilisin/kexin type 4)
- MXI1 (MAX interactor 1, dimerization protein)
- NOLC1 (nucleolar and coiled-body phosphoprotein 1)
- H2BC13 (H2B clustered histone 13)
- IL17C (interleukin 17C)
- EFNA1 (ephrin A1)
- DCAF16 (DDB1 and CUL4 associated factor 16)
- RNF187 (ring finger protein 187)
- DHRS4 (dehydrogenase/reductase 4)
- MAP7D3 (MAP7 domain containing 3)
- ADGRL1 (adhesion G protein-coupled receptor L1)
- NOX4 (NADPH oxidase 4)
- C12orf57 (chromosome 12 open reading frame 57)
- FAAH (fatty acid amide hydrolase)
- LARGE1 (LARGE xylosyl- and glucuronyltransferase 1)
- TNNT2 (troponin T2, cardiac type)
- FKBP7 (FKBP prolyl isomerase 7)
- AVEN (apoptosis and caspase activation inhibitor)
- NME1 (NME/NM23 nucleoside diphosphate kinase 1)
- OAS3 (2'-5'-oligoadenylate synthetase 3)
- PANK4 (pantothenate kinase 4 (inactive))
- DDIT3 (DNA damage inducible transcript 3)
- CAT (catalase)
- SRCIN1 (SRC kinase signaling inhibitor 1)
- TMEM177 (transmembrane protein 177)
- METTL17 (methyltransferase like 17)
- GNB1L (G protein subunit beta 1 like)
- THAP12 (THAP domain containing 12)
- PMEL (premelanosome protein)
- UNC5B (unc-5 netrin receptor B)
- TUBA8 (tubulin alpha 8)
- RCOR2 (REST corepressor 2)
- CYP7B1 (cytochrome P450 family 7 subfamily B member 1)
- ARHGEF26 (Rho guanine nucleotide exchange factor 26)
- GPLD1 (glycosylphosphatidylinositol specific phospholipase D1)
- PEF1 (penta-EF-hand domain containing 1)
- FAM53C (family with sequence similarity 53 member C)
- XYLT1 (xylosyltransferase 1)
- PRSS53 (serine protease 53)
- MBLAC1 (metallo-beta-lactamase domain containing 1)
- LDLRAD4 (low density lipoprotein receptor class A domain containing 4)
- HELLS (helicase, lymphoid specific)
- IFT122 (intraflagellar transport 122)
- CDK16 (cyclin dependent kinase 16)
- PAMR1 (peptidase domain containing associated with muscle regeneration 1)
- ACTC1 (actin alpha cardiac muscle 1)
- GLRA2 (glycine receptor alpha 2)
- ZNF513 (zinc finger protein 513)

Set: LRRC32
leucine rich repeat containing 32. This gene encodes a type I membrane protein which contains 20 leucine-rich repeats. Alterations in the chromosomal region 11q13-11q14 are involved in several pathologies. [provided by RefSeq, Jul 2008] (NCBI Entrez Gene Database, 2615)
